Organism: Homo sapiens
Source: Harmonizome dataset LINCS L1000 CMAP CRISPR Knockout Consensus Signatures
Set type: gene perturbation
Association: gene-gene associations by differential expression of gene A following perturbation of gene B
Measurement: gene expression by L1000 assay

Increased expression (249):
IFI27, MT1X, IFI6, HSPB1, CXCL13, SCGB2A2, ASS1, SCGB1D2, MT1G, ANXA1, CCL20, ISG20, TIMM22, MXRA7, ADM, ADIRF, ISG15, IFI16, GNG11, H2BC5, UCHL1, SLC16A1, GPNMB, ATF3, MT1E,
HSPA1A, KCNJ16, CPA3, GNAS, H2AC8, MAGEA3, DEPP1, MT1F, CRABP1, ATP9A, IFIH1, KRT15, SCGB2A1, FTH1, SLC26A3, HSPH1, XIC, IFIT1, MT1M, MT1H, MME, TXLNA, IFIT3, PCK1, PDE8B,
RSAD2, KDM5A, SLC5A6, CYP4B1, SAT1, GPRC5A, TOX, AKAP12, RNF128, INPP4B, MXI1, ITGAV, CEACAM7, CCNA1, KRT20, NTRK2, SMURF2, ZBTB16, PPP1R16B, RGS4, STC2, TUBB2A, GCC2, VAMP1, AUTS2,
SERPINA3, CD52, IL13RA2, LBH, SPTBN1, TPST2, RIPOR2, LMO3, PLIN2, SLC17A5, LIMS1, TIPARP, H1-2, DRAM1, NEDD9, MAP1LC3B, GBP2, MT1HL1, IFI44L, BAMBI, PCLO, RAPGEF2, KRT18, RIGI, TMEM140,
IFIT2, ALDH5A1, YPEL5, SYT1, DKK3, JCHAIN, RRAS, RCAN1, CXCL10, CX3CL1, ABHD4, CXCL8, GOLGA8A, UBE2L6, CAST, RBM34, GABARAPL1, ALB, CIAO3, H2AC6, SCN3A, BDH2, C1S, WASHC4, DAB2,
SOD2, TFDP2, FOLR1, WSB1, KRT14, ROBO1, RGS16, EGFL6, UGP2, IFITM1, ABAT, BBX, CHIC2, SEMA5A, ZFC3H1, IGF2BP3, HERC6, H1-3, LY96, BEX3, CLDN7, CDKN1A, PRAME, NKX2-1, OFD1,
OPTN, ELMO1, ZNF277, LYN, OXTR, MS4A12, JADE3, TEX10, LYRM4, NNMT, FKBP11, EIF2S3, ACOT13, PEG10, DNAJA3, SPOCK1, KRT5, PENK, PRKACB, TRIM22, OAS2, PIK3IP1, FGB, MGST3, FABP1,
WARS1, ZBTB10, RPS27L, RELB, AREG, H1-4, CSRP2, CDKN1B, ETHE1, CCN2, PTPN4, PBXIP1, FADS3, PIK3C3, PFDN5, PARP8, CRHBP, HTR2B, DAXX, TBC1D15, DDIT3, PGAP3, SUPV3L1, RAB13, CHEK2,
ADD3, INA, DYNC1LI2, ECM1, WDR45, PTGER4, FIS1, MX1, ITFG1, TRANK1, RHOB, USP18, IL1B, KLHL24, PHLDA2, CLEC3B, RNF125, NFIL3, PCOLCE2, RALA, GLUD1, TGIF1, RUBCNL, BTG3, LSM5,
GPR137B, IRF9, LUM, AMIGO2, VTCN1, TBX3, PARP12, TIMP2, LCMT1, LITAF, ARMCX3, RAB21, PLPP3, SEPTIN6, GRAMD2B, MAFF, IL6R, EIF5B, EDN1, DNAJB1, LAMP3, CPM, GLS, EGR1

Decreased expression (249):
ARID4A, DES, RAB25, CDC20, ADO, LY6D, IMPA2, KAZN, HS3ST1, BMP4, CTSH, FLNA, PRDX2, HERPUD1, RAD23B, MDFIC, MYO5C, CPVL, IGFBP4, AOPEP, CNPY3, MS4A6A, GSTA4, FGFR1, MB,
IRF8, DSG1, COQ8A, TTN, ALDH3A1, GRB14, ALDH2, SLURP1, LAMP5, RPS4Y1, CALML5, CCR2, ERBB3, WNT5A, NUDT9, PITX1, PDZRN3, CA2, LEF1, GATM, SLC39A6, TNNI2, PER3, HS2ST1, REEP1,
PTPN13, KLK11, PROM1, HOXB6, CSK, MAPKAPK2, ANXA6, TACSTD2, ACTC1, KRT1, ZNF185, LTF, SLPI, HNRNPM, RAPSN, TNNC1, NLGN4X, ALDH1A3, ZBTB18, ROR1, PDLIM3, SMTN, SETBP1, SIAH2, PLBD1,
LMNB1, HLA-DPA1, HOMER2, MYL1, SNRPB, ANOS1, ARPP19, PRMT1, VWA1, NELL2, MTA1, PCGF2, ACAT2, NHERF1, PTGER3, TRMT5, ITGB2, RXRA, IFRD2, HP, KRT10, VLDLR, SKIC2, SPRR2B, TNNI1,
NELL1, ATP1A1, DDX11, CST3, DLD, CA3, MGLL, KLHL41, EXPH5, SUMO3, ITPRID2, NMU, FAM120A, SRF, S100A9, DHFR, TSPAN8, CRIP2, CDCA3, CD14, C7, LORICRIN, TADA2A, TNFRSF1B, TCAP,
BMI1, MYH2, SMPX, NXN, KCND3, CLGN, CKM, MYOT, SRP72, EREG, SEPTIN10, SLC75A1, ISOC1, ENO3, COQ2, G0S2, COL18A1, PCBP4, MAL, TWF2, BCL7B, KIF20A, FERMT1, SORL1, LEPR,
WWTR1, INSM1, PRC1, DAG1, PXMP2, SRSF1, ALDH1A2, H1-10, ELP5, FGL2, RNH1, RPS6KA1, FCN1, BIRC5, PLN, DHCR7, CTSZ, CCR1, SLN, TNFAIP2, CALML3, MCM2, FGFR3, FLNC, PRPF4,
TGM1, CSRP3, DVL1, LGR4, SNX24, SNCA, RNF167, DLGAP5, SUB1, MYBL2, MLPH, ACTA1, SPINK5, SLC19A2, GSTT1, ZFPM2, COL9A2, HNRNPD, PTGES2, SERPINB3, TMEM38B, CLDN1, IRS1, CD82, TLCD3A,
MACROH2A2, MYL2, KCTD12, PITX2, PTPRE, RHOA, CDS1, SERPINB4, TPM3, KIF18B, SHB, UCP2, TGFB1, TNC, CPB1, LY86, PAX6, PTBP3, PTGS2, LIG1, SLC47A1, RAD23A, LYZ, ADAM19, CALCA,
CHST2, PAXIP1, PSRC1, KDM5D, PTPA, TAF15, ABCB6, GPM6A, CDCA4, EMP2, TNNC2, ADAM28, CENPB, AMPD3, HNRNPA2B1, TFDP1, POLD2, SIM2, KLK6, BCLAF1, NELFB, PYGL, PDZK1, CTBP1

Gene set: C1QC
complement component 1, q subcomponent, C chain. This gene encodes a major constituent of the human complement subcomponent C1q. C1q associates with C1r and C1s in order to yield the first component of the serum complement system. A deficiency in C1q has been associated with lupus erythematosus and glomerulonephritis. C1q is composed of 18 polypeptide chains: six A-chains, six B-chains, and six C-chains. Each chain contains a collagen-like region located near the N-terminus, and a C-terminal globular region. The A-, B-, and C-chains are arranged in the order A-C-B on chromosome 1. This gene encodes the C-chain polypeptide of human complement subcomponent C1q. Alternatively spliced transcript variants that encode the same protein have been found for this gene. [provided by RefSeq, Jul 2008] (NCBI Entrez Gene Database, 714)
Link: https://ncbi.nlm.nih.gov/gene/714
